Organism: Homo sapiens
Source: Harmonizome dataset Tahoe Therapeutics Tahoe 100M Perturbation Atlas
Set type: drug perturbation
Association: gene-drug perturbation associations by differential expression of gene following drug perturbation
Measurement: gene expression by RNA-seq

Increased expression (100):
SAMD4A, SVIL, HIVEP2, LRMDA, FNDC3B, TNS1, SMAD3, DNAH17, TRIO, APOB, PLCB1, ITGA2, ATXN1, DOCK4, VMP1, AFDN, ASAP2, MACF1, FAT1, UBR4, DCBLD2, SERPINA1, BCL2L1, IGFBP1, GPC6,
RALGAPA2, NRIP1, PDLIM5, YAP1, MYH9, SPATS2L, DST, IMMP2L, NKD1, TPM1, PPARD, RERE, TNS3, DIAPH1, ABTB2, RUNX1, DOCK5, LCOR, CRIM1, KYNU, RAI14, GPAM, ROBO1, SEPTIN9, GK,
PSME4, EEF1A1, CEMIP2, FARP1, PRAG1, JMJD1C, ACTR3, DIP2B, AGAP1, ANO6, EIF4B, PKP4, SHB, USP6NL, ADAM9, MYO1B, SLC2A3, MAP4K4, UBASH3B, SKIL, SESTD1, MSI2, SFPQ, UACA, SRGAP1,
VPS13B, ENAH, ITGAV, FAM135A, ZNF638, ITCH, MBNL1, RPL3, IGF1R, MAML2, WWTR1, NBAS, ABTB3, LRRTM4, TBC1D22A, LRBA, FKTN, PTK2, ARHGAP9, RASA2, MLLT10, KPNA4, CHST15, ERRFI1, PTP4A1

Decreased expression (100):
- IGF2 (insulin like growth factor 2)
- TPT1 (tumor protein, translationally-controlled 1)
- APOA2 (apolipoprotein A2)
- GAPDH (glyceraldehyde-3-phosphate dehydrogenase)
- MT2A (metallothionein 2A)
- AKAP12 (A-kinase anchoring protein 12)
- TMSB10 (thymosin beta 10)
- RPS24 (ribosomal protein S24)
- GPC3 (glypican 3)
- ENO1 (enolase 1)
- RPL11 (ribosomal protein L11)
- RPS8 (ribosomal protein S8)
- SERPINE1 (serpin family E member 1)
- RPL37A (ribosomal protein L37a)
- RPL35A (ribosomal protein L35a)
- RPS6 (ribosomal protein S6)
- FTL (ferritin light chain)
- TM4SF1 (transmembrane 4 L six family member 1)
- AHSG (alpha 2-HS glycoprotein)
- SLC38A2 (solute carrier family 38 member 2)
- HMGA1 (high mobility group AT-hook 1)
- RPLP1 (ribosomal protein lateral stalk subunit P1)
- RPL34 (ribosomal protein L34)
- RPS12 (ribosomal protein S12)
- RPS27A (ribosomal protein S27a)
- RPS21 (ribosomal protein S21)
- RPL26 (ribosomal protein L26)
- RPLP0 (ribosomal protein lateral stalk subunit P0)
- RPL23 (ribosomal protein L23)
- RPL31 (ribosomal protein L31)
- RPL12 (ribosomal protein L12)
- CP (ceruloplasmin)
- ASPH (aspartate beta-hydroxylase)
- RPL9 (ribosomal protein L9)
- GNAS (GNAS complex locus)
- SERPINA3 (serpin family A member 3)
- RPS19 (ribosomal protein S19)
- APOE (apolipoprotein E)
- NDRG1 (N-myc downstream regulated 1)
- PLIN2 (perilipin 2)
- RPLP2 (ribosomal protein lateral stalk subunit P2)
- ACSL4 (acyl-CoA synthetase long chain family member 4)
- PTMA (prothymosin alpha)
- RPS13 (ribosomal protein S13)
- EIF1 (eukaryotic translation initiation factor 1)
- AMBP (alpha-1-microglobulin/bikunin precursor)
- HSP90B1 (heat shock protein 90 beta family member 1)
- MARCKS (myristoylated alanine rich protein kinase C substrate)
- RPS3 (ribosomal protein S3)
- TFPI (tissue factor pathway inhibitor)
- RPL5 (ribosomal protein L5)
- RPL37 (ribosomal protein L37)
- RPS14 (ribosomal protein S14)
- B2M (beta-2-microglobulin)
- ATP1B1 (ATPase Na+/K+ transporting subunit beta 1)
- FN1 (fibronectin 1)
- SCD (stearoyl-CoA desaturase)
- RACK1 (receptor for activated C kinase 1)
- TIMP1 (TIMP metallopeptidase inhibitor 1)
- ZMYND8 (zinc finger MYND-type containing 8)
- RPS5 (ribosomal protein S5)
- PTTG1IP (PTTG1 interacting protein)
- S100A9 (S100 calcium binding protein A9)
- MYL12A (myosin light chain 12A)
- RPS23 (ribosomal protein S23)
- ISG15 (ISG15 ubiquitin like modifier)
- RPL32 (ribosomal protein L32)
- RPS29 (ribosomal protein S29)
- IFITM1 (interferon induced transmembrane protein 1)
- ACTG1 (actin gamma 1)
- STAU1 (staufen double-stranded RNA binding protein 1)
- RPS25 (ribosomal protein S25)
- IRF2BP2 (interferon regulatory factor 2 binding protein 2)
- RPL38 (ribosomal protein L38)
- RPL19 (ribosomal protein L19)
- NAP1L1 (nucleosome assembly protein 1 like 1)
- LDHA (lactate dehydrogenase A)
- ETFB (electron transfer flavoprotein subunit beta)
- SDC4 (syndecan 4)
- TPM4 (tropomyosin 4)
- EGR1 (early growth response 1)
- NPR2 (natriuretic peptide receptor 2)
- PTPRF (protein tyrosine phosphatase receptor type F)
- IFI6 (interferon alpha inducible protein 6)
- RPL28 (ribosomal protein L28)
- APOA1 (apolipoprotein A1)
- RPS16 (ribosomal protein S16)
- RPS10 (ribosomal protein S10)
- SLC16A3 (solute carrier family 16 member 3)
- TRIM26 (tripartite motif containing 26)
- RPL10A (ribosomal protein L10a)
- KDM3A (lysine demethylase 3A)
- HLA-A (major histocompatibility complex, class I, A)
- PRRC2C (proline rich coiled-coil 2C)
- PERP (p53 apoptosis effector related to PMP22)
- RPL7A (ribosomal protein L7a)
- RPS11 (ribosomal protein S11)
- HSPA5 (heat shock protein family A (Hsp70) member 5)
- S100A6 (S100 calcium binding protein A6)
- RPL30 (ribosomal protein L30)

Gene set: Retinoic acid_HepG2/C3A
Retinoic acid perturbation in HepG2/C3A cell line (Tahoe Therapeutics)
